Silenced gene: ZNF384
Species: Homo sapiens
Database: CM4AI KOLF21J CRISPRi Gene Perturbation Atlas, Harmonizome

Up-regulated genes (275):
A3GALT2, AATF, ACE2, ACKR3, ACSBG2, ACTR3C, ADAMDEC1, AGR2, AKR7L, ALDH3A1, ALPL, ALX1, AMER2, ANKRD36C, ANKRD42, APOF, AQP4, AQP6, ARFGEF3, ARHGEF25, ATN1, BBS9, BCAM, BCO1, BDKRB2,
BEST3, BNC1, BTBD18, BTBD19, BTLA, C11orf87, C1orf146, C1QL2, C1QL3, C6, C6orf118, C6orf89, C9orf152, CACNG3, CALCA, CARNS1, CATSPERE, CCDC170, CCDC59, CCL15, CCR4, CD36, CD81, CD96, CDH1,
CDH19, CDK2AP1, CDKN1A, CENPQ, CFAP107, CFAP97D1, CFAP99, CFI, CGB7, CHMP5, CIMIP3, CIROP, CLDN14, CPED1, CRHBP, CRIP1, CTAGE9, CYP2C19, DIO3, DRD3, DSEL, EDAR, EDN1, EIF3F, ELP3,
ENTPD3, EPGN, EPHX4, ESM1, ESR1, ETV3L, F2, FABP12, FAM107A, FAM167A, FAM90A1, FARS2, FBLN5, FBXL5, FGF18, FPR2, FRG2C, FRK, FSHR, FTH1, FTL, GATA5, GBP1, GGA1, GLRA1,
GLT1D1, GNAT1, GPAT4, GPR146, GPR83, GRAP, GSX2, GUCY1A1, GXYLT2, H2BC12L, H3-5, HAMP, HAPLN2, HECTD4, HERPUD1, HHIPL2, HOMEZ, HSD3B2, HTRA2, IFITM5, IGF2BP1, IL22RA1, IL37, ILDR2, ILKAP,
INHBA, IRGQ, ITIH1, KCNJ10, KIF14, KLHL6, KLRF1, KLRK1, KRT17, KY, LAIR1, LEP, LMNTD1, LOC112694756, LOC124901449, LRRC19, LTK, LVRN, M6PR, MAGEA12, MAJIN, MAP6, MAPT, MARF1, MATN1,
MCM5, MMP10, MNX1, MR1, MUC1, MYEOV, MYH13, MYOM3, NAA11, NAA30, NAT1, NDUFC1, NDUFS7, NECAP1, NEURL4, NFILZ, NIBAN3, NMUR2, NOBOX, NOG, NPHS2, NPSR1, NRN1, NSG2, NUTM2B,
OLFML1, OPTC, OR56A4, OVCH1, P2RX2, PAPOLB, PBOV1, PCDHAC2, PCDHGB3, PDC, PDE6A, PF4V1, PHOX2A, PIRT, PKD2L1, PLA2G7, PLAAT2, PLAC8, PLEKHF2, PLVAP, PNLIPRP2, PNMA8B, PPTC7, PRB3, PRICKLE4,
PRR18, PSKH2, PSMD7, PTGS2, PTH, RACK1, RAG1, RGS22, RMDN3, RMI1, RNF227, RPL34, RPL35A, RPS4X, RSAD2, RSPO2, RTP3, RXRG, S100A10, SAMD11, SEC61A1, SELPLG, SEZ6L, SIGLEC15, SIGLEC16,
SLC1A4, SLC22A6, SLC25A41, SLC25A51, SLC26A7, SLC67A2, SLCO5A1, SLX1A, SMARCD1, SMIM45, SMPX, SNRNP25, SOWAHA, SPAM1, SPEGNB, SPHK1, SPRR2A, ST8SIA4, STRIT1, SULT6B1, SYCE2, TAL2, TCEA3, TCEANC, TDO2,
TENT5D, THSD1, TIMM17B, TMEM116, TMEM156, TMEM89, TOR1B, TPPP2, TRIM25, TRIM50, TUBB8, TXLNB, UBE2L5, UGT2B4, UTS2B, VAMP1, WBP2NL, WEE1, WIPF3, XCL1, XKR4, YBEY, ZBBX, ZNF722, ZNF75A
